# Genes With An Increase Of EZH2 Binding In Their Promoter Regions In Corpus Callosum Of BN Vs WT Mice PMID31015293

Organism: Mus musculus
Source: Enrichr library HDSigDB Mouse 2021
Set type: gene signatures collected for Huntington's disease research
Resource: https://www.hdinhd.org/

Genes (361):
Abcc2, Abcc6, Abhd6, Ace, Ackr2, Actn2, Actr10, Adam32, Adcy6, Add2, Agfg2, Agtpbp1, Ak1, Alad, Aldh16a1, Alpk3, Amdhd1, Amotl1, Anapc1, Ank3, Ankrd44, Anpep, Anxa4, Anxa7, Apip,
Apod, App, Arhgap23, Arhgef10, Arhgef15, Arhgef3, Atp6v0a2, Atp9a, Atrnl1, Batf, Baz2b, Bbs7, Bbs9, Bdh1, Bhlha9, Bicc1, Bri3, C3, Cacna2d1, Cacna2d4, Cadm4, Camta1, Catsper3, Cav3, Cbs,
Ccdc190, Ccdc38, Ccl28, Cd44, Cdc42se2, Chrna4, Chst3, Cldn16, Clip1, Clmp, Cntnap4, Cog7, Cracr2a, Ctnnal1, Ctns, Dcn, Deaf1, Dgkg, Dhx8, Dipk1a, Dipk2b, Dnah11, Dnah17, Dnajc12, Dnajc6,
Dnajc7, Dock2, Dock7, Dock9, Drc1, Dscaml1, Dyrk3, Eif2b3, Eif3h, Eif4enif1, Elmo1, Eml1, Emp1, Epm2aip1, Erbb2, Evc, Eya2, Fam167a, Fbxl17, Fendrr, Fer1l4, Fgd2, Fgf2, Fgfr2, Fhod1,
Fignl2, Fnbp1, Fndc1, Fndc7, Foxp1, Fsd2, Gabbr2, Gadd45a, Gcc2, Gfm2, Ggct, Ggt1, Gip, Gjb4, Gjb5, Gle1, Gls2, Gmeb1, Gna12, Gp9, Gpnmb, Grip1, Grm1, Grpel1, Gtf2ird1,
Gucy1b1, Gzmn, Habp2, Haus3, Hectd1, Hes3, Hip1, Hkdc1, Hpf1, Hs3st1, Hsd17b4, Ido2, Ighv1-63, Il6st, Inf2, Ipcef1, Irf2, Itgb2l, Jakmip1, Kalrn, Kcnj15, Kif5c, Klf6, Klhl2, Klhl6,
Klkb1, Krt2, Krt24, Lbp, Lect2, Letm2, Lgmn, Lhx6, Limch1, Lmo7, Lrp2bp, Lrrc36, Lrrc49, Lrtm2, Lypd2, Lypd3, Macir, Magi2, Map2, Map4k5, Mapk3, Mas1, Mcmbp, Mcoln3, Mdfi,
Mdfic, Mettl24, Mgat4d, Mia2, Mir1199, Mir337, Mir493, Mir665, Misp3, Mlh1, Mmab, Mmrn1, Moxd1, Mt3, Mtrf1l, Mvk, Mxd4, Mybphl, Myo10, Myo18b, Myo1h, Myrip, Naa35, Naa60, Nae1,
Ndufc1, Neil3, Nfam1, Nfkb1, Nkain4, Nkiras2, Nol11, Nomo1, Notch3, Nox3, Npy2r, Oas2, Odam, Osbpl6, Otog, Papss1, Pcdhb19, Pcsk2, Pde4d, Pde9a, Pdk2, Pdzrn3, Pex5, Pex5l, Pfkp,
Phactr3, Phgdh, Pi4ka, Pigk, Pik3c2g, Pitpnm2, Plaa, Plcxd3, Plekha7, Pmp2, Pno1, Pole3, Poln, Ppp1r12c, Prdm14, Prkar1b, Prkcz, Prkn, Prr5l, Prss51, Prss55, Psmd14, Ptpre, Pxn, Qrfpr,
Qrich2, Rab35, Rab36, Radil, Ramp3, Rbbp5, Rbm25, Rbms3, Rec8, Recql5, Rft1, Rgs6, Rgs7, Rhbdl3, Rhobtb1, Rhoj, Rhpn2, Rpl37a, Rps6ka2, Rsph14, Rxra, Ryr1, Samd7, Sap30bp, Scara5,
Scyl3, Selenon, Serbp1, Serpind1, Sez6, Sgk2, Sh3bgr, Sh3bp4, Sh3d19, Shisal2a, Shpk, Sirt1, Slc11a2, Slc13a4, Slc16a6, Slc17a1, Slc26a3, Slc27a2, Slc36a1, Slc44a3, Slc7a8, Slc9a5, Smarcc2, Smg1, Snapc3,
Sncaip, Sntb1, Snx3, Snx33, Soat1, Socs2, Sorbs2, Sorl1, Sort1, Sp100, Sp3, Spred1, Sptbn1, St8sia1, Stab2, Stard3, Stn1, Sv2b, Svil, Synpo2, Tacstd2, Tbc1d31, Tcf4, Terf2, Tesc,
Tfec, Tle7, Tmem132b, Tmem174, Tmem38b, Tmem63a, Tnnt1, Tph2, Traf3ip2, Trarg1, Trerf1, Trim6, Trim62, Triqk, Tspan2, Ttc13, Ttl, Tubal3, Twf2, Txndc11, Ufsp2, Uox, Usp40, Vat1l, Vill,
Vps13b, Vps37c, Wipi1, Wnt5b, Wwox, Zar1, Zbbx, Zdhhc1, Zfand3, Zmiz1, Zscan10

Study: PMID:31015293
